Gene set: CPC012 ASC 24H-BRD-K08307026-10.0
Species: Homo sapiens
Database: Enrichr library LINCS L1000 Chem Pert
Set type: genes differentially expressed after treatment with a drug or compound
Resource: https://clue.io/

Up-regulated or higher (111):
- ABCA5 (ATP binding cassette subfamily A member 5)
- ABCA6 (ATP binding cassette subfamily A member 6)
- ADCYAP1 (adenylate cyclase activating polypeptide 1)
- AKR1B1 (aldo-keto reductase family 1 member B)
- AKT1 (AKT serine/threonine kinase 1)
- APEH (acylaminoacyl-peptide hydrolase)
- APOC1 (apolipoprotein C1)
- ARPC2 (actin related protein 2/3 complex subunit 2)
- ASB4 (ankyrin repeat and SOCS box containing 4)
- ASIC2 (acid sensing ion channel subunit 2)
- ASMTL (acetylserotonin O-methyltransferase like)
- ATP11A (ATPase phospholipid transporting 11A)
- ATP1A1 (ATPase Na+/K+ transporting subunit alpha 1)
- ATP2C1 (ATPase secretory pathway Ca2+ transporting 1)
- ATP5F1C (ATP synthase F1 subunit gamma)
- ATP5F1D (ATP synthase F1 subunit delta)
- ATXN10 (ataxin 10)
- BAP1 (BRCA1 associated deubiquitinase 1)
- BATF (basic leucine zipper ATF-like transcription factor)
- BEX4 (brain expressed X-linked 4)
- C11orf71 (chromosome 11 open reading frame 71)
- CA3 (carbonic anhydrase 3)
- CAPG (capping actin protein, gelsolin like)
- CARMIL1 (capping protein regulator and myosin 1 linker 1)
- CAV1 (caveolin 1)
- CBFA2T2 (CBFA2/RUNX1 partner transcriptional co-repressor 2)
- CCDC59 (coiled-coil domain containing 59)
- CCL25 (C-C motif chemokine ligand 25)
- CDADC1 (cytidine and dCMP deaminase domain containing 1)
- CDC23 (cell division cycle 23)
- CDC42EP1 (CDC42 effector protein 1)
- CDK2 (cyclin dependent kinase 2)
- CDKN2D (cyclin dependent kinase inhibitor 2D)
- CEP83 (centrosomal protein 83)
- CEP85 (centrosomal protein 85)
- CERS4 (ceramide synthase 4)
- CFH (complement factor H)
- CHMP4A (charged multivesicular body protein 4A)
- CHMP6 (charged multivesicular body protein 6)
- CORIN (corin, serine peptidase)
- COX7C (cytochrome c oxidase subunit 7C)
- CPD (carboxypeptidase D)
- CXCR3 (C-X-C motif chemokine receptor 3)
- CYP2R1 (cytochrome P450 family 2 subfamily R member 1)
- DCAF11 (DDB1 and CUL4 associated factor 11)
- DCTN5 (dynactin subunit 5)
- DDB1 (damage specific DNA binding protein 1)
- DDB2 (damage specific DNA binding protein 2)
- DENND5B (DENN domain containing 5B)
- DHRS2 (dehydrogenase/reductase 2)
- DPM2 (dolichyl-phosphate mannosyltransferase subunit 2, regulatory)
- DSG2 (desmoglein 2)
- DTL (denticleless E3 ubiquitin protein ligase adapter)
- E2F2 (E2F transcription factor 2)
- EMC7 (ER membrane protein complex subunit 7)
- ENDOU (endonuclease, poly(U) specific)
- EOLA1 (endothelium and lymphocyte associated ASCH domain 1)
- FAH (fumarylacetoacetate hydrolase)
- FAIM (Fas apoptotic inhibitory molecule)
- FCER1G (Fc epsilon receptor Ig)
- FOXC2 (forkhead box C2)
- FOXI1 (forkhead box I1)
- FOXRED2 (FAD dependent oxidoreductase domain containing 2)
- G3BP1 (G3BP stress granule assembly factor 1)
- GHR (growth hormone receptor)
- GLUL (glutamate-ammonia ligase)
- GPC4 (glypican 4)
- GPR22 (G protein-coupled receptor 22)
- GYS1 (glycogen synthase 1)
- HCG4B (HLA complex group 4B)
- HEMK1 (HemK methyltransferase 1, mitochondrial release factors N(5)-glutamine)
- HNF4G (hepatocyte nuclear factor 4 gamma)
- HNRNPAB (heterogeneous nuclear ribonucleoprotein A/B)
- HSD17B11 (hydroxysteroid 17-beta dehydrogenase 11)
- HUNK (hormonally up-regulated Neu-associated kinase)
- ITGA4 (integrin subunit alpha 4)
- ITGB1 (integrin subunit beta 1)
- JPT2 (Jupiter microtubule associated homolog 2)
- KCNN4 (potassium calcium-activated channel subfamily N member 4)
- KIF25 (kinesin family member 25)
- KIF5C (kinesin family member 5C)
- LMCD1 (LIM and cysteine rich domains 1)
- LMO4 (LIM domain only 4)
- MPC2 (mitochondrial pyruvate carrier 2)
- MPIG6B (megakaryocyte and platelet inhibitory receptor G6b)
- NOS3 (nitric oxide synthase 3)
- NR1H2 (nuclear receptor subfamily 1 group H member 2)
- ODAD2 (outer dynein arm docking complex subunit 2)
- P4HTM (prolyl 4-hydroxylase, transmembrane)
- PARD3 (par-3 family cell polarity regulator)
- PAX4 (paired box 4)
- PIK3CA (phosphatidylinositol-4,5-bisphosphate 3-kinase catalytic subunit alpha)
- PLCE1 (phospholipase C epsilon 1)
- PPP6R1 (protein phosphatase 6 regulatory subunit 1)
- PRCP (prolylcarboxypeptidase)
- PSMB8 (proteasome 20S subunit beta 8)
- RAD50 (RAD50 double strand break repair protein)
- RAP1GAP (RAP1 GTPase activating protein)
- RHOV (ras homolog family member V)
- SMC1A (structural maintenance of chromosomes 1A)
- STIMATE (STIM activating enhancer)
- SYK (spleen associated tyrosine kinase)
- TAF1A (TATA-box binding protein associated factor, RNA polymerase I subunit A)
- TLE6 (TLE family member 6, subcortical maternal complex member)
- TRIM13 (tripartite motif containing 13)
- TWF2 (twinfilin actin binding protein 2)
- UBQLN2 (ubiquilin 2)
- UTP25 (UTP25 small subunit processome component)
- XBP1 (X-box binding protein 1)
- ZC3H7B (zinc finger CCCH-type containing 7B)
- ZNF589 (zinc finger protein 589)

Down-regulated or lower (102):
LINC00652 ATP9A NR2E1 CAPNS1 CDK16 RECK CALM3 ATP2B2 CDK13 CASKIN2 NALF2 PLEKHH3 NFIB NR2C2 ZMYM2 GAB2 TIMM17B NIBAN1 NRIP1 HPCAL4 SIKE1 OGFOD2 BHLHE40 NPEPL1 HSPA1A
EEF1D CTSS CCDC40 ZNF468 RREB1 REX1BD RACK1 ACADL FAM234B ICAM3 CNIH1 LSR BAD HACD3 ALDH18A1 NRTN IL6 ABCB9 C2CD2 GABRR2 BCL6 ATXN2 APRT VIPAS39 MFSD1
AKTIP ABCG1 NRXN1 CD7 CAPRIN1 ITGB4 CTSZ HOXA6 CPOX ZNF395 CMA1 HINT1 KCND2 ALDOA FAM162A RPA1 NR0B2 RASA1 DLEC1 CALML5 PLXNA1 BLOC1S1 PRKACA HNRNPL MAPK13
KDSR SOCS2 LAMP5 BBS10 ANAPC5 MBNL1 PVR C2 GFI1B GP2 CR2 NCK2 CCNP NRSN2 STAT5B CPNE6 DKFZP434A062 NR0B1 AHCYL2 CCNL2 NR2E3 CD164 PAK4 CHL1 MYL9
CD33 OPLAH
